BRD-K67016489
Homo sapiens, Harmonizome dataset LINCS L1000 CMAP Chemical Perturbation Consensus Signatures

Set type: small molecule perturbation
Association: gene-small molecule associations by differential expression of gene following small molecule perturbation
Measurement: gene expression by L1000 assay

Increased expression (202):
ATMIN, TRIP10, PPP4R1, DHX15, CSE1L, OTUD4, RASSF8, EBI3, TRMT61A, URB2, ACSL1, MCMBP, MTMR9, ALS2CL, AURKC, BCL2L1, ACVR2A, MOB1A, MSH6, FZD1, PRAMEF12, BAG5, TAF2, TNFAIP2, SEPTIN10,
DNAJB12, WWTR1, GZMH, FHOD3, PPM1B, LAMC2, DUSP7, ABCE1, GRSF1, PALS1, TSLIG3A, HOXC13, PTPN21, RAP2B, PIN1P1, KCMF1, CAPZA1, HNRNPA2B1, C5orf22, KLK2, SACS, DPYSL3, G3BP1, EPB41L2, B3GAT1,
AFDN-DT, PHLDA3, ACTL7B, OPA3, UPK3A, WDR3, COL10A1, EIF4E, PAK1IP1, ESF1, PDGFA, RBM25, TNFRSF9, ENTREP2, KRT23, TCF7L2, GOLPH3, MAP2K4, SEH1L, ZMPSTE24, MAP2K3, CREB3L1, CHSY1, GAL3ST4, TTI1,
SRSF3, COL5A2, MAPKBP1, BOK, NOP56, MYT1L, MLH3, LINC00667, CTPS1, FNDC8, MAP4K5, NUP153, MME, KARS1, EGR2, NOP16, EHD4, FSTL3, PSORS1C2, GMNN, CDH6, TAB2, VAPA, ALDH1A3, NOP14,
INAVA, NUP62, CDK17, SOCS5, DDRGK1, PIK3CD, TNFAIP6, RALBP1, CPB1, BYSL, PLA2G2E, TBX21, TRIB1, DAAM1, RSPH6A, CLDN16, MARCKS, TTC27, CRIM1, KLK3, F2RL1, IMPDH2, OXCT1, PLAAT3, SLC25A32,
CCNA2, DYNLL1, NUDT4, AFG2B, SORBS1, XPO7, TIMCC, PIWIL2, CCR3, IL32, TMEM11, EGR1, TSPY1, USP32, HNRNPAB, GRK4, ARHGEF12, PLK2, IKZF4, UPK2, ZNF337, INO80D, EPHA2, TNN, FAM111A,
ZNF696, ZNF112, EPHA3, TGM1, MAPK1IP1L, HNRNPD, PCDHB6, GNL3, PFAS, RAB11FIP3, SPOCK1, ZNF217, DEGS1, IZUMO4, SYDE1, SLC25A37, SMS, NAA16, BTBD1, BCAT2, PNPLA4, KLF10, PANK2, ZBED1, SFPQ,
DENR, GPR32, USP22, CRISPLD2, CRYGC, KPNB1, CEP68, RDH11, UPK3B, GPR4, LIMK2, ITSN1, LSP1, PHLDA2, ACTR3, PPIF, LINC01565, RUNDC3B, EIF1AX, PHACTR2, USP7, KIFC3, RRS1, PRRC2C, EHD1,
WDR82, MMD

Decreased expression (198):
DDIT4, PCK2, NUPR1, PDIA4, PRODH, KYAT1, SSR2, CCR6, SELL, TCN2, PRKAB1, EIF4EBP1, NAA11, BEX4, FCRL2, NALF2, NTS, BAALC, ZNF816, MSTN, COLGALT2, OTUB1, SHMT2, NDUFB2, MBD4,
PHGDH, H1-10, ABI3BP, SPTLC2, PIK3IP1, GPR162, TRIB3, REPIN1, ALDH1A1, SPACA9, CDK2AP2, MANBA, SLC20A2, YIF1A, IFNA10, IFNA7, SERP1, HAUS5, CDK5, LZTFL1, SEL1L3, TSC22D3, PEF1, MARCO, PTPN1,
PKD1, CERT1, POLR2C, UBXN7, GNPDA1, DGKG, MTSS1, LGR5, KCNH2, AIP, CHCHD2, GRAMD4, NUCB2, P2RX7, TAFAZZIN, DNAJB9, BDH1, TRPA1, ARHGAP25, CERS6, DOP1B, INSIG1, PI4KA, COX8A, HMGCR,
MARCHF1, FASTK, DPEP2, PCDHGB6, FMO5, TFDP2, RAB33A, MGP, ITM2C, IGFBP2, PLEKHA1, GMCL1, CIB1, NR1H3, IL19, ACO1, HBP1, CBLN1, DNAL4, METTL25B, NTRK2, STK16, ING4, IGFBP5, EDEM3,
CCS, PIK3C2G, ETS2, MTHFR, IFNA16, RAD9A, PRR14, KATNB1, TMT1A, NAXD, SLC35B1, GPA33, LILRB5, PRR13, GABRB1, CARS1, NXPH4, ECI1, C2, SCN3A, CORO1B, NIT1, CD180, RNF41, MXI1,
CLCN7, ZDHHC4, ITPR1, CIAO2B, PHKA1, ZNF280A, MARS1, IFNA17, APOBEC1, RALGPS2, SNX13, DLL3, PMM1, ORAI3, NEU3, GPSM3, RNASE6, NHERF1, CABIN1, G6PD, DEFA6, NDUFAB1, LAIR1, LAX1, TPD52L1,
CXCR5, AHNAK, CALCOCO2, P2RX5, SIDT1, ATP6V1E1, CLDN7, PUM1, TMEM134, SNX2, CPEB1, NLRP1, MC2R, GGA2, HDHD5, CALU, HINT1, RHPN1-AS1, TBCA, KDM7A, MPC2, GSDMB, BSDC1, MRAP, SREBF2,
CWC25, ABCA7, HERPUD1, ZSWIM8, ARMCX3, MSRB2, ZC3HAV1, CLCN6, DCTN3, PTPRF, NIPAL2, XBP1, TAS2R14, VPS39, LRRC31, ADAMDEC1, HSPA13, CIITA, MEP1B, KPNA6, HLA-DMB, KCTD20, ZNF74
